Gene list: MIR140_OE_GDS3461_575_mouse_C3H10T1/2 fibroblast cell line
Species: Mus musculus (genes given as human orthologs)
Database: Harmonizome dataset GEO Signatures of Differentially Expressed Genes for Gene Perturbations
Study: GDS3461
Link: http://www.ncbi.nlm.nih.gov/geo/query/acc.cgi?acc=GDS3461
Set type: gene perturbation
Association: gene-gene associations by differential expression of gene A following perturbation of gene B
Measurement: gene expression by microarray

Increased expression (231):
ABCA8, ABCB9, ADCK2, ADRB2, AHSG, ALDH1A1, ALS2CL, ANXA11, ANXA13, APBB1, AREG, ARHGEF40, ASPSCR1, ATF7IP, ATOH1, ATP5PD, ATP8A1, ATXN3, AVIL, B3GALT5, BACH1, BCCIP, CALB1, CASP8AP2, CCDC169-SOHLH2,
CCDC57, CCND3, CCNJ, CCNK, CD37, CDON, CES1, CLEC4M, CLGN, CNGA2, COL25A1, CPEB1, CRNKL1, CRYGS, CSAD, CSK, CTXN3, CYP51A1, DBI, DCST2, DGKQ, DRAM1, DYNC2H1, ELK4, ELP6,
EPHA2, EPHA6, ESRP1, ESS2, FANCG, FMN1, FOXB1, FRMD8, FUT1, GATD1, GHDC, GJB2, GJB3, GLTP, GPBP1L1, GPR155, GRM4, GSTP1, GTSF1, GUCY2D, H3C8, HAS3, HELZ2, HEY2, HIVEP1,
HNRNPL, HSPA2, HYAL3, ICE1, IGFBP4, IL33R, INO80E, INSYN2B, ITGAX, ITIH4, ITSN1, KBTBD8, KCTD12, KIAA0825, KIF5B, KIFC2, KLHL26, KLK8, KRT16, KRTAP26-1, L3HYPDH, LAG3, LETM1, LHFPL2, LIPC,
LMO1, LNX2, LRP11, LRP5, LYPLAL1, MAL, ME1, MED18, MEX3A, MFAP3L, MGAT3, MMP19, MNT, MOB3C, MRPL4, MRRF, MSLN, MTMR12, NFKBIE, NINL, NKX2-4, NME2, NOL4, NSG2, NTN4,
NXNL1, OARD1, OPLAH, OSBPL7, OTOP3, P4HB, PADI2, PARVG, PDK1, PDZRN4, PFDN6, PHC3, PHYKPL, PIK3R4, PKP1, PLCE1, PLK1, PPM1E, PRPF38B, PRPF8, PRSS22, PRSS45P, PSCA, RAB33B, RBM4B,
RC3H2, REL, RNF214, RPAP3, RPS6KA4, RSL24D1, SAE1, SCN3B, SEC62, SHC4, SIPA1L2, SLC13A3, SLC16A14, SLC17A9, SLC23A1, SLC29A2, SPAG1, SPATA17, SPIN4, SPOP, SPRR1A, SRD5A1, SSTR5, STAT3, STYXL1,
SUGT1, SURF2, SYCE1, SYNGR1, TAF13, TBC1D12, TCAF2, TCAIM, TCEAL1, TCF19, TECPR2, TEK, TEX15, THTPA, TLCD2, TLL1, TLX2, TMEM14A, TMEM184B, TMEM242, TMEM44, TMEM47, TNN, TOM1L1, TOP2A,
TOR1AIP2, TP73, TPBG, TRIP12, TSPAN17, TSPOAP1, TSTD1, TTC39C, TUSC2, TXNDC16, USP16, VIP, VNN1, VPS53, VTA1, WDR5, WDR89, ZBTB41, ZBTB7B, ZBTB7C, ZC3H7A, ZKSCAN3, ZMIZ1, ZNF2, ZNF423,
ZNF43, ZNF449, ZNF511, ZNF566, ZNF768, ZSWIM1

Decreased expression (243):
AARSD1, ABHD16B, ACRV1, ACSM5, ACTA1, ACTB, ADGB, ADRA1B, AGBL5, ALDH8A1, ALX1, AMER3, ANO4, APBA2, APOC4, APOLD1, ATP5MF-PTCD1, ATP7B, B3GNT5, B3GNT7, B3GNT8, B4GALT1, B4GALT5, BCL9L, BFSP1,
BSND, CABS1, CBX3, CCDC136, CCDC40, CCDC70, CCR6, CCRL2, CD14, CD163, CD34, CEP126, CES5A, CHRDL2, CIB1, CIB4, CLEC3B, CMPK2, CNKSR1, COL9A1, COPS7A, CPA2, CRX, CTLA4, CX3CR1,
CXCL10, DBF4, DIRAS2, DMRTA1, DNAAF1, DNAAF19, DNAH11, DNAJB4, DPAGT1, DPYSL2, DSE, DYNLL2, EAF2, EHD1, ENDOG, ENO1, EVX1, EXOSC6, F2RL2, FAM174B, FARP1, FASTKD1, FBLN7, FBXW5, FCGR2B,
FCN1, FEZF2, FGF6, FLJ22184, FUCA2, FXYD1, GALNT3, GART, GBP2, GBP6, GBP7, GFM2, GHRL, GIMAP1, GIPC3, GNG13, GNG7, GPM6A, GPR17, GPR4, GSC, H2BW2, HIVEP2, HNF1A, IFI44,
IFIT1B, IFIT3, IFNLR1, IFRD1, IGF2BP3, IL18BP, INPP4B, INSIG1, IRAG1, IRF7, ISL1, ITGA8, ITGAE, KCNH8, KCNMA1, KDELR2, KIAA0319L, KLF6, KLHL22, KLHL9, KRT77, KRTAP11-1, LALBA, LAMC1, LAT,
LDOC1, LENG8, LGALS3BP, LINGO1, LMOD1, LOC728392, LPAR6, LRRC4B, LRRC8A, LTB, LTF, LY6E, LYZL4, MAML1, MAPK12, MED17, MEF2A, MFSD11, MRPS24, MSMB, MYL9, MYO1B, MYO1H, MYRFL, NAV1,
NCAPH2, NDST2, NFE2, NPR1, NSFL1C, NT5DC2, OAS1, OAS2, OLIG1, OLIG2, OR6A2, OTOR, PARP14, PAX6, PBLD, PCTP, PDE1B, PDE6H, PDPN, PHF11, PKD2L1, PLCZ1, PLK2, PNLDC1, PPP1CA,
PPP1R14B, PPT1, PRKAG3, PRKCQ, PROB1, PRSS46P, PTPN1, RALYL, RASAL2, RBP1, RHBG, RIPK4, RLF, RPL18A, RRH, RSAD2, RTN4R, RTP4, RXRA, SAG, SDC4, SEPHS2, SERPINA9, SH2D3C, SIRT6,
SLC26A6, SLC34A1, SNX20, SNX22, SOD1, SPATA33, STAC2, STAC3, STRA8, SYT10, TAS2R4, TASOR, TEKT3, TET3, TLR7, TMEM231, TMEM52, TMUB2, TNNT3, TPD52, TRIM21, TSSK1B, TUBB2A, TULP1, TXNRD2,
UNC93B1, UPF1, UPF2, USP18, USP19, UTP20, VEPH1, VPREB3, WDR4, XDH, YWHAB, ZBTB25, ZBTB32, ZMYND15, ZNF526, ZNF579, ZNF672, ZRANB3
